Organism: Homo sapiens
Source: Enrichr library LINCS L1000 Chem Pert
Set type: genes differentially expressed after treatment with a drug or compound
Resource: https://clue.io/

Up-regulated or higher (164):
ACKR3, ADAMDEC1, AKAP8L, ALDH1A3, ARHGAP6, ARPP19, ASAH1, ASPN, ATF3, ATP2B1, ATP6V0B, BHLHE41, BRD2, BST2, BTG1, CADM1, CCL19, CCN3, CD9, CDK5R1, CEACAM5, CLDN8, COL11A1, COMP, CRYAB,
CSRP2, CST3, CSTA, CTSL, CTSV, CXCL14, CXCL8, CYP1B1, DCLK1, DNAJB2, DNAJC6, DPT, EED, EFEMP1, EGR1, EGR3, EMP1, ENC1, ETV1, FABP4, FOLH1, FOSB, FOXJ3, FOXO4, FZD7,
GAA, GABARAPL1, GADD45A, GADD45B, GAS7, GCLC, GM2A, GNAI1, GPER1, GPM6B, GPNMB, GRIA2, GRN, GSN, H1-2, H2BC8, HLA-B, HLA-C, HLA-E, HLA-F, HOXA10, HOXA5, HTATIP2, ID2, ID4,
IER3, IFI27, IFI30, IFI6, IFITM1, IGFBP2, IGFBP3, IGFBP5, IGFBP7, ISG15, ITPRID2, KLF10, KLF4, KLF9, KRT14, KRT5, KRT6A, KRT6B, LAMP5, LEF1, LGALS3, LHX2, MAFB, MAGEA3, MAN2B1,
MED17, MGP, MMP7, MMP9, MYLIP, NCALD, NOTCH3, NTRK2, PARP2, PDE1A, PDGFC, PELI2, PFKL, PICALM, PMAIP1, POSTN, PPBP, PRAME, PRKACB, PRR7, PSAP, PSMD10, PTCH1, PTGER4, PTPRN2,
QPCT, RAB38, RBM25, RGS5, RSRP1, SAT1, SCGB2A2, SCUBE2, SERPINI1, SFN, SLC1A3, SLC25A36, SLC39A6, SNHG32, SOX4, SPARC, SPARCL1, SPRR1A, SPRR1B, SPRY2, SRSF6, STAT1, TFF1, TFF3, THBD,
TIMP3, TMSB15A, TMT1A, TPD52, TRIB2, TSC22D3, TSPAN7, TXNIP, TYROBP, TYRP1, UBE2C, XIST, ZBTB43, ZNF91

Down-regulated or lower (76):
SINHCAF, PAICS, RPS4Y1, GSTA1, ABCC3, DESI1, MRPL12, SREBF1, UAP1, RBPMS, MAN1A1, PROM1, ERGIC2, TPM1, COX11, ABCA1, KAZN, PPP2R3C, PAPSS2, ASCC3, HEATR1, TFPI2, SLC16A3, CEBPA, ACOT9,
PSMG1, MSRB1, PKP2, TES, CPA3, ACTR2, EPOR, TNFRSF1A, NXN, PLCXD1, SPINK2, CHN1, CLIC4, GRB7, IMPA2, TIMM9, CLTC, RRAS2, FMO5, XBP1, RFTN1, MPZL2, DPYSL2, CCNA2, ALDH3A2,
VCL, COA3, TGM2, USO1, DYNLT1, SERPINB9, PTPRK, POLE2, GALE, BLVRA, MSMO1, PXDN, CRYBG1, IGFBP4, YWHAE, SEC24D, CD200, GNE, PLAC8, PPP3CB, GLOD4, G3BP2, CCND1, PTPN13, SHB,
FPGS

Gene set: LJP006 HEPG2 24H-linifanib-3.33
